# Cdkn1b KO mouse GSE27672 sample 2178

Organism: Mus musculus
Source: Enrichr library Gene Perturbations from GEO
Set type: genes differentially expressed after knockdown, knockout, mutation or overexpression of the named gene
Resource: http://www.ncbi.nlm.nih.gov/geo/

Up-regulated or higher (310):
Aacs Abca5 Abca9 Acss2 Adam33 Adamts2 Adcy4 Adgra2 Adm Ado Agap1 Ahr Akap10 Akap12 Anapc11 Ang Ank3 Ankrd50 Aox1 Ap3m2 Apbb1ip Apod Appl1 Aqp1 Arhgap10
Arl14ep Arnt2 Atad2 Atox1 Auts2 Baz2a Bbs2 BC030336 BC051628 BC067074 Bcap29 C1qtnf1 C4b Cachd1 Cacna1c Cacnb3 Camk2n1 Cbx1 Ccl7 Cd248 Cd24a Cd34 Cdc25b Cdc42ep4 Cdca7
Cdk14 Cemip Cemip2 Cep120 Cers4 Cfh Chst2 Cideb Clcn6 Cldn1 Col17a1 Col18a1 Commd10 Cox11 Cpxm1 Crip1 Cxcl16 Cybrd1 Cygb Cyp2d22 Cyp2s1 Cyp7b1 Dchs1 Dennd4b Dera
Dhdds Dip2a Dnaaf5 Dnaaf9 Dnajc15 Dner Dock4 Dram1 Dsel Dstyk Dtnbp1 Dtx1 Dtx4 Dusp18 E2f1 Ebf4 Eci2 Efhc1 Lbp Eif2b1 Eif2b3 Eln Emilin2 Endov Eng
Eno2 Epha7 Fah Fam171b Fblim1 Fgd1 Fgf2 Flt4 Fnbp1l Foxb2 Fyttd1 Fzd4 Gadd45a Galnt13 Gdf1 Gga3 Glis1 Glod4 Gnb4 Gng7 Gnpda2 Gramd2b Gsta4 Gstm4 Gstt1
H60a Hddc2 Hmga1b Hmga2 Hmgb1 Hpse Iah1 Icam1 Ift43 Igf1 Igf2 Igf2bp2 Il13ra1 Il1rl1 Il4ra Inhba Iqgap2 Iws1 Jak2 Jazf1 Kctd2 Kif1a Klhdc8a Lama5 Lbh
Lhx9 Tbx1 Lpar1 Lpar4 Lrp12 Lrrc17 Lrrc75a Ly6a Mafg Map1b Map2 Mapk8ip1 Mboat7 Mgst1 Mgst3 Mindy4 Mki67 Mterf3 Mtmr11 Natd1 Ndnf Ndrg2 Net1 Neto2 Nfkbia
Ngf Niban1 Nprl3 Nr2f2 Nrep Nsg1 Nup93 Olfm2 Olfml1 Opa1 Osbpl1a Osr2 P2ry2 Pagr1a Pank3 Pax8 Pcdh12 Pcdh7 Pcp4 Pdcl Pde1a Pdrg1 Pear1 Pinx1 Plcb4
Plin4 Pmvk Podn Prkn Proser3 Prpsap2 Prr16 Prrg1 Ptges Ptgs2 Ptpn13 Purb Pusl1 Rab18 Rabl2 Racgap1 Rad18 Rad50 Rai1 Rars2 Rdh11 Rfx5 Rnd2 Rnf122 Rnf146
Rnf24 Rspo1 S1pr3 Scn1b Sec61a2 Selenbp2 Sema3d Serinc2 Serping1 Setd1b Setd3 Sfrp2 Sh3kbp1 Shld1 Sik1 Six4 Slc16a7 Slc67a1 Slco3a1 Slit2 Sox1 Sphk1 Spry2 Spry4 Srgn
Ssh2 St6galnac2 St6galnac4 Stard5 Stat2 Stom Styxl2 Sucla2 Suv39h1 Syne3 Synj2 Tagln3 Tamalin Tango2 Tap2 Tars2 Tcaf2 Tcp11l1 Tead2 Tes Tgfb1 Thsd4 Thy1 Tle4 Tm7sf2
Tmem119 Tmem164 Tmem222 Tmem53 Tnfaip2 Tnfaip6 Tnfrsf21 Tor4a Tprn Trim2 Trmt2a Tshz3 Tspan9 Tspo Ttf1 Ttl Tusc3 Ube2c Unc5b Utp6 Vasn Vps8 Vrk3 Vsnl1 Wdr5
Wee1 Wnt16 Zdhhc18 Zdhhc7 Zfp30 Zfp334 Zfp385a Zfp513 Zfp747 Zhx3

Down-regulated or lower (290):
1700084J12Rik, 1700088E04Rik, 2900026A02Rik, 4930523C07Rik, Abcb7, Abraxas2, Accs, Acd, Acot7, Adamtsl4, Adhfe1, Agfg2, Ajuba, Akap8l, Akr1b10, Alpl, Ankrd16, Aph1b, Arhgef18, Arhgef28, Atg10, Atp10a, Atp8a2, Atpaf1, Aurkaip1,
B3gnt2, B930095G15Rik, Baiap2l1, Bcat1, Bcat2, Bcl2l13, Bcs1l, Bicd2, Bmal2, Bst1, Cabin1, Card19, Carf, Casp12, Cav3, Cavin2, Cdc37l1, Cdc42ep2, Cdc42se1, Cdh13, Cdkl5, Chd1, Chfr, Chodl, Chst11,
Clcn5, Clmn, Cobll1, Crtac1, Crygs, Csrnp1, Cstf2, Cytl1, Daam2, Dcaf10, Ddx18, Deaf1, Dhx37, Dixdc1, Dlc1, Dock9, Drap1, Dst, Dvl1, Dynlt3, Ell, Elof1, Enpp4, Epas1, Ercc6,
Erg, Etfa, Etfdh, Fbxl2, Fbxw9, Fgd6, Fhl2, Foxp2, Foxp4, Frmd8, Fsd1, Fxyd6, Fzd6, Fzd9, Gadd45b, Gadd45g, Gata6, Gatd3a, Gcn1, Gjb3, Glipr2, Gm44504, Gnl3, Gnpat, Golga2,
Gpbp1l1, Gpc1, Gpr137b, Gpsm2, Gramd4, Grtp1, Gtf2b, Gtf2h4, Hacl1, Hid1, Hint3, Hivep2, Hoxa7, Hsd17b8, Ice1, Ifi203, Ifrd2, Ift57, Il6ra, Ilkap, Impa2, Ints8, Isg20l2, Jund, Kars1,
Kat6b, Kirrel3, Klf12, Klf4, Klhl13, Kmt2c, Lims2, Lin52, Lman2l, Lmcd1, Loxl4, Lrrc57, Lyve1, Malsu1, Mamld1, Map2k3os, Ebf3, Matn3, Mcam, Mgmt, Miga1, Mir1966, Mir410, Mospd1, Mpdz,
Mrpl19, Mrpl30, Mrpl37, Mrpl50, Msra, Msrb1, Msto1, Mtf1, Naf1, Nagk, Ncor2, Nek8, Nelfe, Nherf1, Nkx3-2, Nmd3, Nol8, Nop14, Nudt16l1, Optn, Or2z2, P3h1, Paxbp1, Pbxip1, Pccb,
Pde5a, Peli3, Pfkl, Phyh, Pias4, Pak1, Plce1, Plcg2, Pld1, Plekhb2, Plekho2, Plpp7, Plxna3, Pold4, Polr1g, Polr3c, Pomgnt2, Pou6f1, Ppa1, Ppm1g, Ppp1r11, Ppp2r5e, Prcc, Prex2, Prkg1,
Prmt3, Prpf4, Prpf6, Prps2, Psmg1, Pygo1, Rab11fip5, Rab24, Rab33b, Rabgef1, Ralb, Ramac, Rbm45, Rfx7, Rgs4, Rhbdd1, Rnf19a, Rnf39, S1pr1, Sap18, Selenbp1, Selenos, Serpinb9, Setdb1, Sfxn2,
Sin3a, Slc15a4, Slc22a3, Slc38a4, Smu1, Smyd3, Snrpd1, Sox6, Spata6, Specc1, Spryd4, Spsb2, Srf, St3gal5, St7l, Stard13, Stard9, Stoml1, Sts, Stxbp2, Styk1, Synpo2, Tagap1, Tbl2, Terf2,
Tm2d3, Tmem106c, Tmem185b, Tmem234, Tmt1a3, Tnfrsf11b, Tnfrsf9, Trim27, Trpv4, Tspan5, Tspan7, Tsr1, Tubb2a, Tubb2a-ps2, Tubb2b, Tubgcp3, Ubqln4, Unc45a, Uqcrq, Vamp5, Veph1, Wars2, Wdr43, Wdr74, Wwp2,
Yipf6, Zdhhc12, Zfp318, Zfp462, Zfp579, Zfp618, Zfp638, Zfp74, Zfp771, Zgpat, Zhx2, Zmiz2, Zmym6, Znrf2, Zxdc

Study: GSE27672
